# FLT4 knockdown 96h HT29

Organism: Homo sapiens
Source: Enrichr library L1000 Kinase and GPCR Perturbations
Set type: genes differentially expressed after knockdown, knockout, mutation or overexpression of the named gene
Resource: https://clue.io/

Up-regulated or higher (300):
AAMDC, ACOT13, ACTN3, ACVR1B, ADAM15, ADAM7, ADD2, ADH1C, AIRIM, ALDH5A1, ALG13, ANO3, APOBEC3F, ARHGAP1, ARHGAP22, ARHGDIA, ARHGEF28, ARMC6, ATP2A1, ATXN8OS, AVL9, AZGP1, AZGP1P1, BAIAP2L2, BBS9,
BRS3, BTN2A2, C13ORF41, C8A, CA5A, CALCR, CAPN10, CATR1, CCDC88A, CCT8L2, CD209, CD3G, CDK3, CDKN1B, CDX1, CEBPZ, CELF1, CFHR5, CHMP7, CIITA, CLDN5, CLSTN3, CNR1, COLEC10, COX6A2,
CSN3, CTNNA3, CXCR1, CYBB, CYLC2, CYP2C18, CYP2C8, CYP3A7, DCAF11, DDX10, DDX49, DGLUCY, DHDDS, DHRS3, DMBT1, DNAJC28, DNASE1L3, DUSP21, EBNA1BP2, ECH1, EDDM3A, EGFL7, EIF2B1, ENO3, ENTR1,
EPB41L4A-DT, EPHA3, ERN1, ERN2, F13B, FAM153A, FAM174B, FAM186A, FAU, FBXL8, FCMR, FCN2, FGF20, FLCN, FLT3LG, FOXI1, GCGR, GK, GMPS, GNL2, GOLGA4, GOT1, GPR18, GPR31, GPRIN2,
GPX5, GRB10, GRIN2A, GTF3C2, GUCY2C, H2AC11, HDGFL3, HEXA-AS1, HIVEP3, HRC, HRK, HS3ST3B1, HTR1A, HTR2A, HTR4, IL12A, IMPACT, INPP5B, INSL6, IQCK, IRF2BP1, IRX4, JAG2, KATNIP, KCTD13,
KDM4B, KIAA0509, KLF15, KLHL25, KRTAP2-4, LAMA4, LOC100129250, LOC729164, LPA, LRP3, LTA, LTB4R, LUZP4, LY6G6C, MAGEA10, MAGI1, MANBA, MAU2, MC2R, MCF2L2, MEF2A, MFSD11, MIER2, MMP1, MMRN2,
MMUT, MPG, MPHOSPH10, MTNR1A, MYO5A, N4BP2L2, NAA11, NAIP, NEK3, NF1, NFIX, NGRN, NIPAL3, NKAIN1, NOP16, NOX3, NPDC1, NPFFR1, NPY4R, NTN3, NTSR2, NUP107, NXPH4, NYX, OR1F2P,
OR3A3, OR6A2, OR7A17, OR7C1, P2RX2, P2RX5, PABPC3, PACRG, PACSIN3, PAX1, PCBP3, PDAP1, PDE8B, PDK4, PEX13, PHF14, PHKG1, PMFBP1, PON2, POT1, PPCS, PPFIA3, PPP5C, PRKAG2, PROC,
PRR11, PRSS8, PSG1, PSG11, PUS1, PWAR5, R3HDM2, RAP1GAP, RAPGEF2, RAPGEF4, RASGRF1, RASSF8, RDH8, REG1CP, RGS6, RHEB, RNF17, ROBO4, RPL36, RUFY1, RXYLT1, SCRIB, SEC22B, SERPINA4, SERPINF2,
SEZ6L, SFSWAP, SHTN1, SLC16A8, SLC17A7, SLC22A1, SLC24A1, SLC25A46, SLC25A5, SLC2A10, SLC2A2, SLC6A7, SLTM, SMARCA1, SMARCA4, SOX21, SP3P, SPAG7, SPHK2, SPP2, SSR1, SSTR3, ST7L, ST8SIA2, ST8SIA4,
STAP1, STEAP3, STXBP5L, SULT2A1, SUZ12P1, SYNPO2L, TAAR3P, TAOK2, TAS2R7, TAT, TBC1D29P, TDO2, TDRD12, TF, TFCP2, TFCP2L1, TFR2, TLN2, TMEM255A, TMOD2, TNXB, TPM3, TRDN, TTPAL, UBAP2L,
UBE2K, UBR5, ULBP1, ULK1, ULK4, WFDC8, WNT3, XPNPEP2, YIPF4, ZC3H7B, ZDHHC6, ZKSCAN4, ZNF136, ZNF224, ZNF225, ZNF234, ZNF266, ZNF44, ZNF471, ZNF544, ZNF571, ZNF665, ZNF668, ZNF816, ZP2

Down-regulated or lower (300):
ACOX1, ACTR10, ADCK2, ADGRE3, ADGRE5, ADPRH, AGAP2, AGBL5, AGTPBP1, AKIP1, ALG12, ALG6, ANGEL2, APBA2, ARC, ARHGEF7, ASIP, ATOH1, B4GALNT1, BACH1, BAG4, BCAT2, BCORL1, BICD2, BMP8B,
BNIP3, BRDT, C1orf174, C1orf50, CABYR, CADM1, CASP8, CCDC70, CCDC87, CCKAR, CCNB2, CCNJL, CCNT1, CDC23, CDC45, CDH8, CDK20, CDKN2A-AS1, CEP135, CEP290, CEP295, CFL1, CGA, CHMP4A, CNTN2,
COL5A2, CRTC1, CRYGC, CSF2, CSNK1E, CST4, CSTF1, CTNNBIP1, CUL5, CXCL2, CYP2A7P1, CYP2U1, DAO, DDX28, DHX30, DNA2, DNAAF11, DOCK5, DPF2, DYNLT3, EHMT1, ELP4, EMX1, ERBB2, EVPL,
F10, FBN1, FBXW4P1, FEN1, FIG4, FIRRM, FMNL1, FMO6P, FNDC8, FOXD2, FOXP3, FRAS1, FTH1P5, GABRR2, GATA2, GEMIN7, GJB3, GLP1R, GMEB2, GNAL, GPR107, GPR27, GRM7, GYPE, H3-3B,
HCG4B, HDAC3, HEMK1, HES2, HIF1A, HLA-E, HNF1B, HNF4A, HPCAL4, HPSE2, HRAS, HROB, HSD17B3, HTRA2, HYDIN, IBA57, ICE2, ICMT, IER3, IFNA10, IFNAR2, IFT57, IHH, IL33, IL5RA,
INPP4A, INTS7, IQCE, JPT2, KCNIP2, KIF20B, KIF2C, KIR3DX1, KLHL23, KPLCE, LCOR, LENEP, LIME1, LINC00474, LOC100130741, LOC100287483, LOC100506653, LOC284244, LOC730227, LRRC49, MADCAM1, MADD, MAGEL2, MAPK13, MAPKBP1,
MBL1P, MED18, MEGF9, METTL5, MFF, MGAT5, MRPL16, MRPL20, MRPS31, MRTFA, MS4A2, MSI1, MSRB2, MUC1, MYG1, NAA40, NABP1, NASP, NDST1, NDST4, NECTIN1, NEUROD2, NFYA, NKX2-8, NMBR,
NT5M, NUP205, OGFOD3, ONECUT2, OR2H1, OTULINL, OXT, PAX7, PCDHGB5, PDE6G, PDX1, PFKM, PGC, PGGT1B, PHLDA3, PHLDB1, PIN1P1, PKNOX2, PKP4, PLAC4, PPIP5K2, PRDM16, PREX2, PRIM1, PRND,
PSD4, PSMD12, PVALB, PXMP2, PYGO1, RAB14, RAB33B, RAB4A, RAD51D, RBM19, RBPMS, RCOR1, REL, RFX3, RGS9, RHBDD3, RHOT2, RIBC2, RIMBP2, RIPPLY3, RMI1, ROM1, RPAP3, RPL23AP53, RPP38,
RPS3, RSPH6A, RSU1, RUNX2, S100A3, SAP30L, SCN10A, SDC3, SEMA4F, SERGEF, SH3BP1, SH3PXD2A, SIGLEC5, SIRT5, SLC12A4, SLC22A6, SLC29A2, SLC35E3, SLC61A1, SLC8A1, SMARCC2, SMURF1, SNRNP27, SNRPD1, SNX16,
SORCS3, SOX15, SPAG1, SSH1, SSX3, ST3GAL4, STK25, TAAR5, TCL6, TCTN1, TESMIN, TET3, TGFB3, THG1L, TIMM9, TIMP3, TK1, TMEM132A, TMEM183A, TMEM231, TMEM8B, TNIP1, TNR, TOB2, TOP3A,
TP53BP1, TRAF3IP2, TRAPPC14, TRAPPC4, TRPM2, TSPY1, TTC9, TUBAL3, UBAC1, UBR4, UGDH, USP14, VPS28, WDR47, WDR77, XPA, YARS2, ZBTB33, ZDHHC13, ZNF175, ZNF22, ZNF442, ZNF672, ZNF696, ZSCAN2
